CPC019 HA1E 6H-BRD-K00007652-10.0
Homo sapiens, Enrichr library LINCS L1000 Chem Pert

Set type: genes differentially expressed after treatment with a drug or compound
Resource: https://clue.io/

Up-regulated or higher (63):
HTRA1, CDH17, CDK12, DECR2, COPA, ARPC2, DSP, TMCO1, ADGRE5, COPS7B, MNAT1, CDC14B, FTSJ1, PDE4DIP, CHD3, CCHCR1, COPS8, NALF2, PTPN21, CEND1, ADCY9, CHMP4A, EPHA3, C1orf35, ALG12,
C5, EHMT1, CNOT6, HLA-DRA, ARAP2, ATP9A, DNAI2, ASMTL, DCAF11, ARHGEF3, AGL, NOTCH1, CRIPT, CLCNKB, CPN2, ACAA2, ENPP1, ARIH1, ATP6V0C, CCL17, DBI, SIRT3, CTSE, IL27RA, FAM149B1,
RAP1GAP, EAF2, FAM153A, CPD, ADCY2, LHCGR, CCL5, CEP76, APMAP, SOX11, FRMPD1, DBP, ELK4

Down-regulated or lower (24):
- DYRK1B (dual specificity tyrosine phosphorylation regulated kinase 1B)
- CYP2A7 (cytochrome P450 family 2 subfamily A member 7)
- CDKN1C (cyclin dependent kinase inhibitor 1C)
- ZNF83 (zinc finger protein 83)
- ASCL1 (achaete-scute family bHLH transcription factor 1)
- ZNF862 (zinc finger protein 862)
- KRT8P12 (keratin 8 pseudogene 12)
- GTF2E2 (general transcription factor IIE subunit 2)
- ATP8B2 (ATPase phospholipid transporting 8B2)
- ZNF821 (zinc finger protein 821)
- STAMBP (STAM binding protein)
- ZNF91 (zinc finger protein 91)
- LMX1B (LIM homeobox transcription factor 1 beta)
- ACO2 (aconitase 2)
- HILPDA (hypoxia inducible lipid droplet associated)
- KDM3A (lysine demethylase 3A)
- COPS8 (COP9 signalosome subunit 8)
- FASN (fatty acid synthase)
- CDK10 (cyclin dependent kinase 10)
- TERF2IP (TERF2 interacting protein)
- ACSL5 (acyl-CoA synthetase long chain family member 5)
- PAPPA2 (pappalysin 2)
- MPP3 (MAGUK p55 scaffold protein 3)
- BBS4 (Bardet-Biedl syndrome 4)
